# SMO knockdown 96h HT29

Organism: Homo sapiens
Source: Enrichr library L1000 Kinase and GPCR Perturbations
Set type: genes differentially expressed after knockdown, knockout, mutation or overexpression of the named gene
Resource: https://clue.io/

Up-regulated or higher (300):
EIF4A1 PTAFR C22orf46P MAP1A RPS17 HERC4 RHOD CYP3A4 TBXT KIR3DL3 C8G DUS1L SCN10A ARPIN PTPRT RBKS ITGAX FAM153A TUBBP5 ATP11A CC2D2B HCG4B MMP19 ZNF7 SLC2A9
MPDU1 MPP3 ZNF473 AQP3 DIAPH2-AS1 NEIL1 CNTLN MED31 CCL16 PSMD7 FAXDC2 TUBB4A PKP4 TSGA10 PRKAG2 PPP1R26 KIR2DS5 TRIM15 PSMD5 CDS1 HSD17B7 SLC35H1 POLR3D NPY2R TMEM212
CNOT6 LRRC23 CPNE7 POU4F2 ITIH3 CCDC82 ARID5B MYC KRT83 ZNF221 PITX2 THTPA NLE1 PDHB RPP14 KLHL18 RAB40B GPR176 MKLN1 RPL10 ZNF263 HAP1 ERN2 KCNJ5 PYHIN1
ATP6V1B2 AGPAT2 PCSK6 DNAI2 PCNP IL18 FASLG OR12D3 CABP5 NCKAP1L AMFR CNDP2 OR7A17 NPC1 AIFM1 EFL1 PRPF3 CRLF2 IQSEC3 TYMP C6 PCDHB1 MRPL52 RPAIN ELP6
CNTN2 LOC80054 ACTG1 MIER2 CCDC30 SLC25A28 RPL28 ASL MAK16 UQCRFS1 RGSL1 BCL2L14 SLC2A4RG SLC38A10 GLB1L CEACAM5 GK RXRA GLRX3 SMCP EIF3D RPS10 PROZ ARHGAP33 PSG9
LUZP4 ERC1 PRDX3 UNC5B NFKBIB HOXD11 NUDT7 ZNF202 TRPM3 PKN2 SEC22B USP29 DNAAF1 FBXL18 IFNA21 CLOCK NYX LONRF3 BCL10 PPM1A HECW1 GPR12 SH2D4A ETV6 RPS8
SUGCT RPS7 TIAM2 ABCG4 URI1 BRCC3 PAPOLA OR6A2 POLE3 SURF1 DDX39A ZNF576 PILRB LSM4 NHLRC2 MC5R OVOL2 SUMO4 RPL13 MRPS22 ACTR8 MED18 TAF1B MFF LPO
LOC100130331 STK3 ANGEL1 SPIN1 SPRYD7 CLEC1B ZNF710 ARL4D KRTAP5-9 TAF2 DNAI1 OR2B2 TEX15 EXOSC5 PDE1C DNAJB1 SLC25A23 ZC3H7B SPINT3 ZFAND6 F2RL1 CDH4 TGFBRAP1 LARS1 EPN3
HDAC11 OPCML MTHFD2 ARGLU1 KLF13 NAA35 AOX1 EDN2 HYMAI TXNDC9 RMI1 SDHAP1 UQCRC1 NHLH1 EML2 USP21 PTGES3 TTC1 GPR32 TAAR3P ENOX1 DLG5 HNRNPA2B1 PLTP PDE1B
AHCY NCSTN OR1G1 IQCE KIR2DS2 CTAGE1 KAT6B BCKDHB FBXL4 DOCK5 TRMO TBX4 RGS6 CD101 TRADD ANXA6 CLCN4 ATG10 LOC100131825 SH2D3C NR0B1 FSTL4 NOL12 EFCAB6 PPID
MAGI2 FAM131A USE1 PSG1 TAS2R16 USP6 MAPKBP1 CHN2 KLK1 UCKL1 PORCN AUH SH3TC2 CLCN2 MYH15 OCRL TINF2 ZNF770 PARK7 LOC100129648 DNAJC16 SLC5A6 BTNL3 MSRA HLF
TAS2R4 NUP214 MAS1 RNF122 DCHS2 CXCR5 NTNG1 SRGAP3 ACR ACTR10 LOC100507619 GOLGA8A TNIP2 WDR44 CREB3L1 ERCC4 GFM1 FAM86C1P CDKN2A HOXA5 SCAND2P DRD5 TNK1 DGCR11 PTCD3

Down-regulated or lower (300):
CYP2A13, OPRM1, SLC75A1, LAMA4, SPTBN4, SPAG7, ZNF613, PEX14, CD300C, GRM1, PSG2, ZNF33B, HSD17B14, CCR10, TSR2, EXTL1, MTERF4, SERINC5, CTDP1, KCNAB3, ZDHHC11, RHOF, TARS1, GPR15, CFAP46,
PRKAA2, TMEM238L, MYLK3, MAPK8IP1, RFX1, ARID3A, HSF1, ZNF696, LINC00328, RNF10, AGGF1, TMUB2, CLN5, SERPINA7, RAD51B, IGLV6-57, IL23A, OTUD7B, PMCH, DHX16, BCHE, PCDHGA11, TSPY1, MYCNOS, DND1,
C1orf216, STX2, UBE2D1, CD72, CDK3, TBX2, KCNA3, NKX2-5, CHFR, UBE3C, ZFP37, ATP8B4, NLRP3, DRD4, SARAF, HAUS6, GATA2, NRP2, ICAM2, GTSE1, IL17RC, HS3ST3B1, COL11A2, SFTPC, SETDB1,
ZDHHC17, METTL1, CRYGB, RPS18, COIL, SLC12A7, POFUT2, POLR2H, RTN4, TSFM, UBE2I, RNF7, PIGC, EPO, PRDM4, SPHK2, CDKN2B, CSN3, AGBL2, TIMM23, MTNR1A, GARS1, PMEL, TNFAIP8, GALR2,
PI4KA, H4C5, FLRT1, ALDOAP2, APOF, TMEM156, PPP1R12A, OR12D2, PSMC5, IRS4, NDUFS3, ADCY8, PTPRCAP, NOL10, OCA2, NUBP1, BCAP29, DMWD, NR6A1, PRPF31, COX4I1, UTP18, CYP2A7P1, PRDM13, NRG2,
PCP4, PDE3A, ZNF460, MNX1, SNRPB2, TMCO1, GOLT1B, TLX2, DPP6, ZSCAN12, CUZD1, HOXD3, NDUFAF7, ARR3, RGS12, CCL27, SLC61A1, KRT8P12, RAG2, TXLNG, MAGOH2P, CD28, SMAD6, ST8SIA2, MTSS2,
DVL2, SAMD4A, IL16, RNF103, H2BC3, LDB1, ELP5, KBTBD4, RPS23, NRF1, TPH1, PLEKHM2, USP10, MYH11, PELP1, SCRIB, PTPN12, NTSR2, PLEKHH3, LAS1L, DPY19L1P1, P3H1, WWP2, HAND2, ID2B,
MYO10, ERICH1, CAMK4, NMRK2, SMARCC2, PRKAR2B, MYEF2, SAP130, RNF19A, SLC66A3, LHX5, RFX3, ZEB1, INPP5J, IKZF1, GIPR, OR10C1, GPN2, NPHS1, SLC9A2, RPL7A, PAX3, RPS13, PGAP6, RAD54L,
ST13, TNR, SLC18A1, ZFY, IFNA6, PRMT2, CHPF, TTLL3, AP1S2, MMP24, BAG4, TELO2, DPF1, TAFAZZIN, PPP4R2, DTNA, RNH1, GDF11, POM121L9P, RBPJL, FZD6, CHRNA2, SEC24B, TAF10, SORBS1,
CDK4, ZNF432, FBXO42, SYT17, BMP8A, PLPP1, CACNA1G, ELK4, TNFRSF10D, DERA, RNF25, PRCP, PDE6H, SIT1, NXPH4, PIK3C2B, BTN2A2, NR2C1, FLT4, NIPSNAP2, TG, RHOC, GLIPR1, POU3F3, PNMA2,
H3C3, FRAT1, TSHR, DNAJC13, VSX1, MTF2, TRIM9, COX11, LRRC14, STX12, GDNF, LINC01711, WNT16, PSMA5, NTRK2, H3-3B, PCDH1, RRP1, PPP3CB, GIT2, TEDC2, SSX3, MYO5A, ZNF236, ATP2B3,
RPS24, DOCK9, JAM2, TLE1, PLOD3, NDUFAF5, TFE3, FOXH1, UBE2D3, SMPX, DGCR8, DNAJC8, TRAPPC3, NEUROD4, MADD, SHANK2, CLUL1, ERC2-IT1, ATP6AP1, PACRG, POLD1, SYN3, SYNM, RPL37, PISD
